Gene list: POLE2
Species: Homo sapiens
Database: Harmonizome dataset CM4AI KOLF21J CRISPRi Gene Perturbation Atlas
Description: polymerase (DNA directed), epsilon 2, accessory subunit.  (NCBI Entrez Gene Database, 5427)
Set type: gene perturbation
Association: gene-gene perturbation associations by differential expression of gene A following perturbation of gene B
Measurement: gene expression by RNA-seq

Increased expression (401):
FNDC7, MMP26, GORAB, KBTBD6, NLRP12, KIAA0513, PYGO1, FAM131A, PLK3, NME9, ZNF28, EGLN1, CAMK2N2, KDM4D, PTK2B, PIK3R5, MNS1, EME1, ACSL1, RNF113A, ASPNAT, TBC1D19, FZD4, GP6, PLA2G4A,
HRH3, MEI1, RAPGEF3, ST8SIA5, IER5, FYCO1, CRYGS, H2BC21, CALHM6, B3GNT4, FKBP8, PYROXD1, DUS3L, MANSC4, FCGBP, ANKRD23, EFNA1, SH3BP5L, DRAM1, LRRC8E, GDNF, CCDC142, NOL4, AKR1C3, CASP8,
HYAL1, PDZD7, GJB1, SMIM10L2B, ARHGAP39, NANOS1, HAVCR2, CCDC60, OR2A42, NPY5R, LGALS4, RASSF3, CHD5, POLM, OXT, PLEKHM3, LRRIQ1, ZNF699, DCHS1, CLCN2, NMUR1, MYL7, MPP1, FAM110C, PLXNA2,
SPR, OVCH2, ATP2A1, TMEM140, ZBTB32, MKX, H2BC7, SEPSECS, PMFBP1, PNCK, SIRT2, NAGS, ORAI3, NFKBIL1, SARDH, MEIKIN, FOXL2NB, SERPINF1, HCST, USP50, CACNB3, SFTPB, GADL1, P4HTM, AP5S1,
CATSPERT, FKBP6, PANK4, BEND5, GRAMD1C, GRAMD1B, EFNB1, LINGO3, OTOG, ADPRHL1, COL24A1, RAB36, ACSL5, BCAN, DUSP9, DUSP1, ZNF222, HTRA3, EMID1, PCDHGA9, ELFN2, H4C5, GREP1, SHLD3, PEX39,
B4GAT1-DT, TMSB15C, CFAP144, SPMIP2, SHISAL2A, RTL4, GPAT3, STUM, ODAD4, FHIP1B, CFAP91, LRMDA, H4C13, ZNF723, XKR5, ZNF442, PTPRB, TLE6, DSG1, PRH1-TAS2R14, NR1I2, ZIC4, OR2A14, PRKCQ, SVEP1,
PRB4, PDE6G, ENPP4, FER1L5, PIGB, ME1, TMEM59L, ACOT6, PCDHA5, ZNF574, ZNF578, PNPLA7, PNPLA5, GPR83, GPR85, NOXA1, CNTN3, CNTN5, VSIG1, SAMD13, PPM1F, TLR5, ZNF777, ESR2, PRRT1,
SEMA3D, PRR14, GMPR, HSF2BP, FAM167B, JUN, FRRS1L, HHAT, OR56A4, DKKL1, DNAH17, HDAC10, CST6, TCEANC, PLBD1, DQX1, AQP7, PRSS3, ESYT1, ICAM3, PGS1, NRK, LRRC45, GAL3ST4, NACAD,
MGAT2, ACTR3C, AK9, TYRO3, DNAJC28, ACSM1, CSPG4, ZMYND12, B4GALT7, FRS3, MTO1, RASGEF1C, CPO, NCR3LG1, YAF2, NPPA, FAM163B, KLHL41, B9D2, CALCOCO1, SEL1L2, CFAP126, SLC25A30, C1orf105, KLHL11,
WIF1, RBPJL, SLC35F4, HLA-G, SP140L, WNT3, NKAIN4, NICN1, DLEC1, RPGRIP1, TP63, NLGN1, EMX1, SLC47A2, CRHR2, OSCAR, MUC19, SERPINA5, SEC14L6, CHSY1, LIME1, NFATC4, RNF122, FAHD2B, MOB3C,
CFAP61, LSMEM1, AGAP9, PTCH2, SPAG1, NRG4, MAP4K1, IL23A, CHRDL2, MYOZ1, FRMPD1, GPR179, DNAH7, NTNG2, ANXA9, PADI1, IQSEC2, DBP, ANKRD42, HACD4, NKD2, PITRM1, WAS, KRTAP13-4, ALDH1A2,
ADAMTS10, KAT2B, CD36, MMRN2, CHP2, GLMP, PTPN7, A1CF, CYP4Z1, HS3ST3B1, CIB4, UBR4, IL10RB, FOXP3, LRRC74A, XCR1, COL11A1, MTHFR, VTI1B, TCF7, KBTBD8, ANAPC11, SLC39A14, DRAM2, FBXO31,
LMBR1, CUEDC1, STK10, EFS, WSCD1, SGCD, MBD3, AP3B1, ST6GAL2, KIF1C, S100A10, PTDSS1, FAT3, TLCD1, NCOA3, CDC25C, PDPR, MYO5C, DHX35, SRP68, EWSR1, CHFR, PRSS8, BDNF, SLC25A1,
PC, C13orf42, PCDHB15, TGFB1I1, PIDD1, CTBS, CEBPD, SULT1C2, DCDC1, PPP1R37, PUS10, FES, NPAS1, ABCB5, DPH1, NXPH1, AARS2, SLC30A1, PDE1C, SYK, FOXO3B, PPME1, ST3GAL1, SGSM2, ABCC8,
GRPR, DZIP1L, ACTN2, RAB27A, BECN1, C9orf85, RASGEF1B, SMC1A, FLNB, RNASEH2B, SMC2, SEMA3A, TEX15, ANKRD13C, ZNF451, ST6GAL1, MRPS18A, USP16, SF3A2, YWHAE, BZW2, MYO5A, BARD1, POLR2J3, CCDC141,
RIDA, FLT1, RIOK3, RBMS1, ENTREP1, MCTS1, TMEM208, BCL7A, ING3, GOSR1, SPARC, NPIPB4, FYN, DNAJC13, RTKN2, ANKDD1A, CA13, BCHE, DERL3, ZNF579, SLC25A10, SLC25A18, CHD1L, KHDC4, MRFAP1,
DENND10

Decreased expression (247):
SHPRH, DGCR6L, BEND4, DCAKD, YPEL3, MAPKAPK3, MZF1, ESRRA, SCAP, RPL32, PLEKHF1, GNG5, SUMF2, MAN1A1, EIF5B, JUND, LRP12, HSPA2, INSIG1, VANGL2, CBX6, PLEC, KCNK5, RPL26L1, VPS51,
PTMS, THG1L, CENPW, FGF13, SAMD12, ATP5MJ, FMC1, BAG2, FANCC, GTF2H2C, REX1BD, KBTBD7, DAD1, WDR73, PLAAT3, ARHGEF10L, MPV17L, TSEN15, MMACHC, NPRL2, METTL18, NRXN2, RBP5, FAM227A, EHHADH,
NUDT13, HAS3, MICU3, CA14, KLHL20, CA10, SGIP1, NAGK, RNF40, ZNF860, CACNG4, RNF103, TMEM268, IRF9, TRIM39, SLC1A6, CASZ1, ZNF223, ZNF227, ADGRG6, FKBP7, PDE4C, NAIP, PLCB2, DUSP19,
TMEM151B, ROBO3, SLC26A6, NAB2, MED20, CYB5R5, TMEM145, PTPRR, SLC4A11, ZSWIM1, PRKCG, RANBP6, DNAAF4, ULK3, DNLZ, VGF, TOM1L2, ILDR1, NADSYN1, CRISPLD2, PROK2, ZMYND11, NHERF2, ALKBH8, EME2,
LZTR1, ZNF81, DAPK2, ABCB8, MAT1A, P2RX4, GRINA, KCNJ14, TMEM255B, GHITM, FICD, USP38, BCL3, MMAB, NCOA4, ITGB4, ARMCX3, KCTD18, RWDD2B, TSLIG3C, CEP20, NDUFB2, TRIM66, GTF2A1, MKRN2,
ATP6V1B2, CPNE8, TMEM178A, XKR8, XYLT2, COL4A5, PRKACA, SMG9, TYK2, KCNK6, OOEP, CCDC127, ZNF675, OXLD1, SH2B1, CMPK1, SOX6, CDYL2, IPO13, ADCY6, NEK1, PLEKHG5, CCDC32, GAMT, EMP2,
ZNF425, ZNF852, TMEM81, PPM1N, MSH3, IGSF9, ZNF440, NNAT, EXOC8, TAF6L, SYNE1, SDK2, ATP7A, CROT, FREM1, HYDIN, FBXL3, HEXIM2, TTLL1, SIT1, CD83, ZNF710, LHFPL3, IRS4, FKBP15,
TTLL7, CGRRF1, H2BC11, HAUS8, PINK1, ARHGAP29, TLCD3A, DNAJC25, SNAP47, EIF4E, SIKE1, LAPTM4A, ATG5, IQCB1, ZNF41, MARVELD1, ZDHHC5, ZNF114, ZNF276, MYCL, PSMA6, LRWD1, MORC4, TRIM62, NMRK1,
SET, CHKB, RIMOC1, PPP1R3B, SLC61A1, SLC19A1, RAB33A, NFKBIZ, COQ8A, PTPN6, CREB5, TAGLN3, COL21A1, PPP1R18, SNX30, RFXAP, ENDOV, SHCBP1, CCNB2, HEXA, CALCRL, RUNX1, MAP3K5, ZSCAN29, CHST8,
RAD9A, GCA, COMT, COPS9, PSMD5, UGT8, H4C3, KIF20B, ITGAV, BUD31, E2F5, MAPDA, YIF1A, PAAF1, KIF13A, GPAA1, MED11, LRRC42, PHPT1, SECISBP2, SIX4, VAPA
